Organism: Homo sapiens
Source: Enrichr library LINCS L1000 Chem Pert
Set type: genes differentially expressed after treatment with a drug or compound
Resource: https://clue.io/

Up-regulated or higher (49):
- ECHDC1 (ethylmalonyl-CoA decarboxylase 1)
- CCT8L2 (chaperonin containing TCP1 subunit 8 like 2)
- TEAD3 (TEA domain transcription factor 3)
- CD55 (CD55 molecule (Cromer blood group))
- SNHG20 (small nucleolar RNA host gene 20)
- KPNB1 (karyopherin subunit beta 1)
- PLEKHH3 (pleckstrin homology, MyTH4 and FERM domain containing H3)
- SOX11 (SRY-box transcription factor 11)
- CCKBR (cholecystokinin B receptor)
- CLBA1 (clathrin binding box of aftiphilin containing 1)
- DTNA (dystrobrevin alpha)
- MROH9 (maestro heat like repeat family member 9)
- KAZN (kazrin, periplakin interacting protein)
- CCR9 (C-C motif chemokine receptor 9)
- DUSP7 (dual specificity phosphatase 7)
- ABAT (4-aminobutyrate aminotransferase)
- AMZ2 (archaelysin family metallopeptidase 2)
- OR2W1 (olfactory receptor family 2 subfamily W member 1)
- ZNF365 (zinc finger protein 365)
- SIGLEC8 (sialic acid binding Ig like lectin 8)
- PTMA (prothymosin alpha)
- NR3C1 (nuclear receptor subfamily 3 group C member 1)
- NFATC3 (nuclear factor of activated T cells 3)
- IFNAR1 (interferon alpha and beta receptor subunit 1)
- EPS15 (epidermal growth factor receptor pathway substrate 15)
- ABCA1 (ATP binding cassette subfamily A member 1)
- BMAL1 (basic helix-loop-helix ARNT like 1)
- CEP76 (centrosomal protein 76)
- GPATCH8 (G-patch domain containing 8)
- BAZ2A (bromodomain adjacent to zinc finger domain 2A)
- CREBBP (CREB binding lysine acetyltransferase)
- CMAS (cytidine monophosphate N-acetylneuraminic acid synthetase)
- RASL10A (RAS like family 10 member A)
- DUSP3 (dual specificity phosphatase 3)
- MAP1A (microtubule associated protein 1A)
- DRD1 (dopamine receptor D1)
- HAVCR1 (hepatitis A virus cellular receptor 1)
- IL16 (interleukin 16)
- PACRG (parkin coregulated)
- ADRA1A (adrenoceptor alpha 1A)
- COLGALT2 (collagen beta(1-O)galactosyltransferase 2)
- CD8A (CD8 subunit alpha)
- WNT7A (Wnt family member 7A)
- SPICE1 (spindle and centriole associated protein 1)
- PTPRA (protein tyrosine phosphatase receptor type A)
- PRPF18 (pre-mRNA processing factor 18)
- CCDC25 (coiled-coil domain containing 25)
- OGT (O-linked N-acetylglucosamine (GlcNAc) transferase)
- WSB2 (WD repeat and SOCS box containing 2)

Down-regulated or lower (53):
- BGN (biglycan)
- CHD7 (chromodomain helicase DNA binding protein 7)
- SGF29 (SAGA complex associated factor 29)
- ITIH4 (inter-alpha-trypsin inhibitor heavy chain 4)
- BABAM2 (BRISC and BRCA1 A complex member 2)
- TMEM164 (transmembrane protein 164)
- MAP3K4 (mitogen-activated protein kinase kinase kinase 4)
- CFLAR (CASP8 and FADD like apoptosis regulator)
- DDR2 (discoidin domain receptor tyrosine kinase 2)
- EIF3H (eukaryotic translation initiation factor 3 subunit H)
- C6 (complement C6)
- CPS1-IT1 (CPS1 intronic transcript 1)
- BTN2A2 (butyrophilin subfamily 2 member A2)
- UBE3C (ubiquitin protein ligase E3C)
- DPT (dermatopontin)
- PPIE (peptidylprolyl isomerase E)
- CALCA (calcitonin related polypeptide alpha)
- LILRB3 (leukocyte immunoglobulin like receptor B3)
- MRPS2 (mitochondrial ribosomal protein S2)
- NALF2 (NALCN channel auxiliary factor 2)
- CACNA1I (calcium voltage-gated channel subunit alpha1 I)
- CRYZ (crystallin zeta)
- MAPKBP1 (mitogen-activated protein kinase binding protein 1)
- ACSL1 (acyl-CoA synthetase long chain family member 1)
- ARHGEF2 (Rho/Rac guanine nucleotide exchange factor 2)
- GM2A (ganglioside GM2 activator)
- SMG7-AS1 (SMG7 antisense RNA 1)
- ITGB5 (integrin subunit beta 5)
- PPP1R12B (protein phosphatase 1 regulatory subunit 12B)
- CD7 (CD7 molecule)
- APIP (APAF1 interacting protein)
- CCDC181 (coiled-coil domain containing 181)
- GRK6 (G protein-coupled receptor kinase 6)
- PSMB10 (proteasome 20S subunit beta 10)
- COBLL1 (cordon-bleu WH2 repeat protein like 1)
- HSPH1 (heat shock protein family H (Hsp110) member 1)
- SMC4 (structural maintenance of chromosomes 4)
- ATXN2L (ataxin 2 like)
- RFC5 (replication factor C subunit 5)
- APOE (apolipoprotein E)
- TSPAN4 (tetraspanin 4)
- ATP5MJ (ATP synthase membrane subunit j)
- FUBP1 (far upstream element binding protein 1)
- IER3IP1 (immediate early response 3 interacting protein 1)
- FYN (FYN proto-oncogene, Src family tyrosine kinase)
- LDAH (lipid droplet associated hydrolase)
- ADI1 (acireductone dioxygenase 1)
- RPP38 (ribonuclease P/MRP subunit p38)
- GOLGB1 (golgin B1)
- CHAC1 (ChaC glutathione specific gamma-glutamylcyclotransferase 1)
- CSNK2A1 (casein kinase 2 alpha 1)
- ASAP3 (ArfGAP with SH3 domain, ankyrin repeat and PH domain 3)
- BBIP1 (BBSome interacting protein 1)

Gene set: CPC002 HA1E 6H-trapidil-10.0
